Perturbed factor: TP53 (DataSet_01_10)
Organism: Homo sapiens
Source: KnockTF
Method: differential expression after knockdown or knockout of a transcription factor or cofactor; direction is not given

Most changed genes, in the source's order (500):
PRSS21, HYDIN, TMCO6, CNPY3, CDH12, MT1F, HS3ST2, MT1JP, STMN2, CLCA2, LAMP3, TNFRSF10C, GAP43, FAM151A, GLI1, LEP, NFATC2, DNAI3, POU2AF1, PPP1R14C, NTN1, GJA8, KIF5C, TAC1, MGC16275,
ALDH3A1, NMU, MYH11, FAM3B, SOX2-OT, AKR1B10, EMCN, LOC642006, IGSF6, MT1M, LINC00612, EGR2, ADRA2A, CRYBA1, ALX1, ANKRD1, IL2RB, IL18R1, SYNPO2, NKAIN1, SCG2, LSP1, CFAP298, PTBP2, FCER1A,
SPON1, RPGRIP1, CHI3L2, SORBS2, CTTNBP2, POU2F3, PRDM7, SLC17A1, CALB2, FGF18, KRT17, HTR3C, CDH10, LMNB1, FDXR, TGM2, PSG2, DPP10, BMP4, PIK3AP1, SCN2B, PPP2R2B, RBM20, CDKN1A, TSPAN8,
HGD, MPZL3, FOS, PSG1, ZMAT3, TMEM196, IGSF21, TPPP, CCDC85A, FPR2, TM4SF1, MMP1, IGSF10, DISP3, SGCG, GABRA4, ZP1, ABAT, CIB4, HBBP1, HHIP, BTG2, CCL5, GCSAML, TNFRSF17,
DIRAS3, DPP4, PSG3, IGFBP5, GALP, KIFC1, TP53, EXTL1, PTGER4, KCNK16, LYPD1, ASIC3, NETO1, MTNR1B, SPATA8, PLA2G7, KCNK1, PSG5, SLC7A4, EGR1, VCAM1, PTPRN, PSG11, BBIP1, HUS1B,
SOX11, MMP12, DEF6, GATA6, GATM, RASGRF1, LRRTM1, FGL2, CKAP2L, PCSK1, TOX, S100P, SNCAIP, PPFIA2, KLKB1, LTK, RAB38, TRIM63, NSUN7, MAML3, CSMD3, ALPL, ACTG2, LOC151658, IFIT1,
CNTNAP4, ELAVL3, MEOX2, AQP1, CD5L, IDO1, TIGIT, UBASH3A, LEFTY1, GCHFR, ABCC11, FAM153B, BMF, MYB, MGARP, RRM2B, STYXL2, UBE2E1, PTPRE, TLL2, PKIB, FLRT3, JSRP1, MMP27, CCNG1,
SPATA18, BMPR1B, SOX4, CTAG2, PIK3IP1, TM4SF18, CLIC6, KCNS3, NCAM2, CXCL8, WFDC21P, KRT7, PSG9, GJB2, PHGDH, PSG8, CYTL1, GRIN2A, AJAP1, ALDH8A1, NEK2, RSPH1, LOC643733, LOXL4, HEY1,
SLN, NFE2, PSG6, GPR26, AP3B2, HNMT, IL1A, CDCP2, UBE2L6, IGFBP1, KCNC2, KIF24, PKD1L1, SLC6A15, CD36, SLC43A2, AMIGO1, GAL3ST1, ASTN1, PDGFRL, SELENOV, FMO5, MT1E, FNDC8, GTSF1L,
CCDC3, ERICH5, PIK3R3, SPARCL1, ADCY1, CHRM3, CXCL2, KLHL10, ELOVL3, TXLNB, SPINK1, PAK3, LPAR5, ATP8B4, VCX, ELMO1, TLR2, HOXD11, CRH, SLC7A5, NRXN3, FUT7, PSG7, TAS2R38, KRTDAP,
SVIP, ATP2B3, KLRG1, C5orf47, RGL3, NCAM1, RPS6KA5, SLITRK5, GJA5, APOLD1, NPNT, PCDH7, CEACAM3, CCDC17, PPARGC1A, BUB1, DEPDC1B, TAC3, ACOXL, LOC284344, HGF, FYB1, ASIC1, SFRP1, TTR,
TBX4, MMP3, EPS8L3, PDE6B, TAF15, EYA4, MAGOH, EYS, NUF2, CENPA, CLSTN2, RP1L1, HMGB2, LMOD1, FLVCR1, TRIB3, SLC22A10, CTSZ, LRRC1, GCKR, LOC647946, TMEM121B, RAMP1, ETV7, VEGFD,
HOXB9, GSTA5, DEFB103A, NCOA2, RNF144A, RIPOR2, ZNF335, SLC22A3, KCTD16, APOE, NXPH3, CACNG7, CXCL3, FGF9, GCSAM, TP53INP1, FSD1L, CXCL12, KCNG1, ETS2, CAPN3, WFDC1, LOC729234, TBC1D10C, GALNT3,
HAPLN1, HMMR, DBNDD1, MGP, LPL, KIF18A, TMTC2, PIMREG, OBP2B, PPL, NLGN3, KRT16, PSG4, INPP5D, CADPS, PLA2G4A, KIF14, KIF18B, MERTK, GUCY1B1, SNCA, MFSD6L, LOC92973, GPR171, VIT,
ASPN, SCN4B, GLYCAM1, CDH2, RASL10B, NGEF, GCNT3, GPC6, E2F8, CEP55, HS3ST1, ACAN, DEPP1, CSRP3, PNMA2, SGO1, IL13RA2, ERBB4, BTK, OR5P3, GSTA1, NEMP1, ACSS1, RGS9BP, IL36G,
ELOVL2, NAMPT, KIF2C, MX2, CYFIP2, TMEM86A, EPHA4, HSD3B2, TTC39A, EFCAB6, MFHAS1, RHEBL1, CSF3R, CCDC81, CXCR4, SV2B, RXFP3, CCDC92, ERCC6L, CXCL1, CDKN1C, CAPN9, CHST6, CITED1, TULP1,
TAF4B, SERPINE1, LILRB2, RBM47, ANO3, HSPB7, GUCY1A2, EPCIP-AS1, SYT10, COL11A1, FOXD2-AS1, BRCA2, SLC39A8, ESCO2, ALDH4A1, RTKN2, TNFAIP6, ASPM, DEPDC1, TMEM178A, AURKB, BCL2L11, LOC283143, APOBEC2, ABI3BP,
SHC2, SALL4, VLDLR, CLEC12B, EP400P1, PELI2, CHST11, PCBP3, IL1B, RTN4RL1, TROAP, ZNF142, KCNB1, CCNA2, MLLT11, IGFBP4, VAT1L, DUSP13B, PDE4D, UBE2C, ANK1, CDC25C, MGAM, BST2, TMEM255A,
TRIP13, RASGRF2, CIMAP1C, SERPINC1, ELMOD1, SYNPO2L, TTC29, CADM1, NEIL3, ESX1, ADGRL3, LRRC32, KLF17, CCER1, FGD2, PPP1R3C, ENPEP, PBK, CLSPN, MFAP4, PITX2, PCDH19, GLYATL1, NPTXR, FIBCD1,
PTPN22, MT1H, LMO2, HPSE, PLLP, MKI67, IRAG1, PRC1, CPLANE2, LOC157627, SACK1D, PDX1, KIF20B, PTHLH, CDCA8, TICRR, PIP, EHMT1, QRICH2, HMGCS2, ENOX1, SRMS, FNDC9, KIAA0513, IL1R2
